Organism: Mus musculus
Source: Enrichr library RNA-Seq Disease Gene and Drug Signatures from GEO
Set type: genes differentially expressed between conditions of a GEO RNA-seq study
Resource: http://www.ncbi.nlm.nih.gov/geo/

Up-regulated or higher (494):
Aars1 Abce1 Actr2 Actr3 Adam9 Adamts1 Aff1 Aff4 Ahnak Aldh18a1 Amotl2 Ankrd11 Ankrd17 Anln Anxa1 Anxa3 App Arcn1 Arf4 Arhgap29 Arhgef2 Arpc2 Asah1 Asns Atf4
Atp13a3 Atp2a2 Atp2b1 Atrx Atxn2l Axl Azin1 Bcat1 Bclaf1 Bdnf Bgn Bhlhe40 Brd2 Btaf1 Btf3 Bzw1 Cald1 Calr Calu Camk2d Canx Caprin1 Cars1 Cav1 Cblb
Ccdc6 Ccl2 Ccn1 Ccn2 Ccn4 Ccng1 Cct4 Cct8 Cd164 Cd44 Cdc27 Cdc42 Cdc42bpa Cdh11 Cdh2 Cdv3 Cep170 Cers6 Cflar Cggbp1 Chac1 Chd2 Cited2 Ckap5 Cltc
Cnbp Col12a1 Copa Copb1 Cops2 Cpox Creb3l2 Creld2 Csde1 Csf1 Csnk1a1 Ctsl Cttnbp2nl Cul3 Cxcl5 Cyb5r1 Cyp1b1 Dcbld2 Ddit3 Ddr2 Ddx21 Ddx3x Ddx5 Ddx50 Degs1
Derl1 Dhx15 Dhx9 Disp1 Dlc1 Dnajb11 Dnajb9 Dnajc10 Dnajc3 Dstn Dusp11 Dusp4 Dusp5 Edem1 Eea1 Eef1a1 Egfr Egr1 Eif1 Eif1a Eif2s2 Eif3a Eif3c Eif3e Eif4a2
Eif4b Eif4g2 Eif5 Emp1 Enah Epha2 Eprs1 Ereg Ero1a Errfi1 Esyt2 Etf1 Ets1 F2r F3 Fads3 Far1 Fat1 Fermt2 Fhl1 Fhl2 Filip1l Flrt2 Fn1 Fndc3b
Fosl1 Fosl2 Frmd6 Gadd45b Gars1 Rgs16 Gdi2 Ggnbp2 Ghitm Gja1 Glce Gm10123 Gm10163 Gm10288 Gm11407 Gm13339 Gm13340 Gm13341 Gm15459 Gm15500 Gm15501 Gm20716 Gm21092 Gm28661 Gm4204
Gm5641 Gm6483 Gnai3 Gnl3 Grb10 Grem1 H3f3b Has2 Hbegf Hdlbp Hectd1 Herpud1 Hif1a Hmga1b Hmga2 Hmox1 Hnrnpa3 Hnrnpdl Hnrnpf Hnrnph1 Hnrnpk Hnrnpu Hsp90aa1 Hsp90b1 Hspa9
Hspd1 Hyou1 Iars1 Ibtk Ier3 Ifrd1 Il1rl1 Il6st Ipo5 Ipo7 Iqgap1 Itgav Itgb1 Itpripl2 Ivns1abp Jag1 Junb Kank1 Kat7 Kctd11 Kdm6b Kif2a Kif5b Klf10 Klf3
Klf6 Kpnb1 Ktn1 Lamp2 Laptm4a Lars2 Lif Lims1 Lox Lpp Lrrc8c Lrrfip1 Magt1 Manf Map1b Mapk6 Matr3 Mbnl2 Mcfd2 Mdm2 Med13 Mob1a Msn mt-Atp6 mt-Co1
mt-Co2 mt-Co3 mt-Cytb mt-Nd1 mt-Nd2 mt-Nd4 mt-Nd5 mt-Nd6 Mtdh Mthfd2 Mtpn Mybbp1a Myof Naa15 Naa50 Nap1l1 Nars1 Nckap1 Nedd4 Nfat5 Nfe2l1 Nfil3 Nfxl1 Nktr Noct
Myc Nop56 Nop58 Nopchap1 Npm1 Nptn Nucleolin Nup153 Nupr1 Nus1 Osbp Osmr Ostc P4hb Pabpc1 Pafah1b1 Pck2 Pdia3 Pdia4 Pdia6 Pdlim5 Peak1 Pgk1-rs7 Phlda1 Phldb2
Picalm Piga Pik3c2a Pja2 Plk2 Ppbp Ppp1cb Ppp1r15a Ppp4r2 Prag1 Prpf40a Prrc2c Prss23 Psat1 Ptgs2 Ptma Ptp4a1 Ptp4a2 Ptpn12 Lars1 Ptx3 Pum2 Pvr Qki Rab10
Rab1a Rabggtb Rad23b Ranbp2 Rap1b Raph1 Rars1 Rasa1 Rb1cc1 Rbm15b Rbm25 Rbm3 Rbm39 Rbms1 Rbpj Rhoa Rictor Rin1 Ripk2 Rlim Rnd3 Rnf11 Rnf19b Rnf4 Rock2
Rpl10-ps3 Rpl10a-ps1 Rpl15-ps6 Rpl3 Rpl3-ps1 Rpl4 Rpn1 Rps12-ps3 Rps13-ps1 Rps4x Rps7-ps3 Rrbp1 Rsl1d1 Rsu1 Rtn4 Sars1 Sash1 Sdcbp Sdf2l1 Sec16a Sec31a Sec61a1 Sec63 Sel1l Serinc1
Serinc3 Serp1 Serpine1 Serpinh1 Sesn2 Set Setd5 Sf3b1 Sgk1 Sh3bgrl Sh3glb1 Shmt2 Skil Slc1a4 Slc20a1 Slc2a1 Slc35b1 Slc38a2 Slc38a6 Slc3a2 Slc4a7 Slc7a1 Slc7a5 Smc4 Snx5
Soat1 Spcs3 Sqstm1 Srcap Srp72 Srrm2 Srsf1 Srsf10 Srsf2 Srsf3 Srsf5 Srsf6 Ssb Ssr1 Ssr3 Stam Stk17b Stk40 Stt3a Stt3b Suco Surf4 Syncrip Syvn1 Taf1d
Taok1 Tars1 Tead1 Tes Tfg Tgif1 Thbs1 Tiparp Tm9sf2 Tm9sf3 Tmed2 Tmed5 Tmed7 Tnc Tnfaip2 Tnfaip3 Tnpo1 Tpm3-rs7 Tpm4 Tpp2 Tpr Tpt1-ps3 Trib3 Trim35 Trim59
Trip12 Tsc22d1 Tsc22d2 Ttc39b Txndc11 Txnip Txnrd1 Uba6 Ube2d3 Ubr5 Ugdh Uggt1 Uso1 Usp34 Usp36 Usp47 Usp9x Vcl Vcp-rs Vegfa Vgll3 Vps35 Wac Wars1 Wdr43
Wsb1 Xbp1 Xpot Xrn2 Yars1 Ywhab Ywhae Ywhaz Zbtb35 Zc3h11a Zc3h7a Zc3hav1 Zeb2 Zfp142 Zfp36l2 Zfp57 Zfp703 Zfp9 Zyx

Down-regulated or lower (497):
Col7a1 Klhdc8a Thop1 Nes Arpc5 Cst3 Rpl15 Rpl10 Lrrc32 Gm14150 Plec Tspan4 Gm12671 Ptprs Rpl12 Ppp1r9b Cnn1 Nid1 Actg-ps1 Plekhg2 Hras Mlf2 Pfn1 Piezo1 Gm4735
Lrfn4 Pcolce Trrap Tuba1b Hspg2 Rcc2 Myo9b Agrn Tagln2 Scd2 Uqcrc1 Tagln Clic1 Prmt1 Cd248 Rps10 Jund Extl3 Col4a2 Cd63 Lamb1 Agap3 S100a4 Eef1d St3gal2
Plxna1 Col16a1 Eif3b Ttyh3 Speg Smarca4 Actr1b Cd151 Timp3 Basp1 Ankrd52 Igfbp4 Pex5 Bsg Zcchc14 Hsp90ab1 Maged1 Igfbp2 Abhd17a Rps6ka4 Pbxip1 Rps27rt Ier5l Fau Hmgcs1
Ctsz Ctsd Gm5537 Bok Sparc Cdc34 Ubc Rpl32 Gm8399 Gpx1 Fkbp4 Gnas Polg Srebf2 Uba52 Tns1 Ehmt2 Rpl27 Rps8 Ptms Cic Tle5 Cemip2 Gcn1 Fkbp9
Myo18a Mmp14 Gpc1 Bak1 Pxdn Flnc Rps14 Usp5 Rps18-ps6 Sdc3 Fbn1 Lmnb1 Mmp2 GM20390 Fkbp8 Gm10240 Rnf145 Ube2s Snd1 Upf1 Rps6 Raly Arhgef40 Polr2e Rhob
Dctn1 Plcb3 Plod3 Rpl37a Sh3pxd2a Adgrl1 Hspb1 Dbn1 Psma7 Dynll1 Pgam1 Rpl27a Psmd3 Ftl1-ps1 Cdc42bpb Bmp1 Map2k2 Retreg3 Tinagl1 Mdh2 Rpl13a Lgals1 Calm3 Tuba4a Polr1d
Ubb-ps Sulf2 Wdr1 Coro1c Rps16 Rab1b Actb Pcbp4 Tnk2 Ncs1 Rpl9 Plau Marveld1 Igfbp7 Pip5k1c Fbxw8 Eif5a Atp5mc3 Acta1 Gnai2 Cox6b1 Tgfb3 Pgam1-ps2 Myo1c Kctd10
Sptan1 Rnh1 Atp5f1a Ptprf Elob Ltbp2 Niban2 Chst2 Pkm Gtf3c1 Copg1 Serf2 Eno1b Tmbim6 Thg1l Psap Mtch1 Ubtf Trir Col5a2 Srf Scarb1 Neu1 Tpi1 Hk1 Cox4i1
Ltbp3 Arhgdia Actn4 2510039O18Rik Atp8b2 Rps29 Gm10359 Qsox1 Tmem132a Kank2 Acta2 Ptk7 Tkt Ehbp1l1 Hmga1 Sin3b Rpl36 Gpi1 Adam19 Ttll12 Atp5f1d Tuba1a Tpm1 Wsb2 Atp5f1b
Hnrnpab Rpl36a Rcn3 Cnn2 Fhod1 Gnb2 Mcam Rps21 Ank Rpl13 Arpc1b Itgb3 Klhl21 Nphs1 Hspa1b Jup Pgk1 Col4a1 Oaz1 Rps28 Oaf Cd276 Galntl6 Inppl1 Ubb
Anxa8 Tmsb10 Rpl11 Rps15 Gm5148 Csnk1g2 Psmb4 Psmc3 Angptl2 Loxl3 Pmepa1 Rps2 Ckap4 Rnf187 Slc27a4 Fkbp10 Ap2s1 Cul7 Insig1 Map7d1 Rpl28 Psmd2 Prrx2 Ywhag Ccnd3
Eif4g1 Anxa6 Rpl14 Rpl18 Rps2-ps13 H6pd Prdx2 Rps7 Ak1 Acly Srpk1 Ncln Mbd3 Eif4h Chchd2 Cep170b Rps5 Rplp1 Dab2ip Pkd1 Tubb6 Parvb Iffo2 Pdgfa Ehd2
Kif1c Mprip Adcy6 Chd3 Gm9800 Emilin1 Mfge8 Icmt Pgd Rps24 Bax Dynll2 Col3a1 S100a6 Rps12 Map1a Atp1a1 Rplp0 Gm8730 Frmd8 Lrp1 Rpsa Ppm1g Gapdh Bin1
Timp2 Txn1 Ski Cdc42se1 Clta Dhcr24 Gpx4 Gjb3 Cfl1 Cspg4 Efemp2 Igsf8 Chpf Rplp2 Sdc1 Phlda3 Ctdsp2 Rpl8 Crlf1 Slc25a4 Gm28635 Ldha Vat1 Ppp2r1a Lrp5
Klf13 Tubb4b Rps13 Mrc2 Mgat1 Mex3d Chd4 Tuba1c Lmod1 Col2a1 Rpl38 Rpl37rt Chpf2 Chmp4b Actg1 Flna Col6a3 Arpc4 Gsn Cct7 Hspa8 Ncor2 Hnrnpa0 Myl9 Cep250
Etfb Ehd1 Nudc Nbl1 Ckb Tubb5 P3h4 Dysf Ndst1 Gas6 Ppp1ca Unc5b Rpl35 Tpm2 Ybx1 H2aj 5031439G07Rik Fscn1 Itpr3 Ppp1r14b Crip2 Gm42674 Eif6 Ptov1 Anapc5
Fasn Gna11 Atp6v0c Myh9 Aprt Rangap1 Rpl31 Snrpb Cdc37 Map2k3 Gm14667 Myo10 Pebp1 Akt1 Id1 Cyb5r3 Tln1 Clip2 Park7 Marcksl1 Lrp10 Igf2r Dync1h1 Fbln2 Myl12a
Itga3 Fth1 Cad Tubb2a Mif Gm42715 Erh Cavin1 Lasp1 Lmna Jpt1 Rack1 Col1a2 Taldo1 Wdr81 Cenpb Ldlr Tnrc18 Akr1a1 Rpl10a Ran Prelid1 Scarf2 Gm13370 Atp11a
Mknk2 Tpm3 Rpl19 Loxl1 Ppp1r10 Furin Ahnak2 Palld Lama5 Rps3 B4galt5 Ctbp1 Cnot12 Sidt2 Aacs Ptpa Capzb Col6a1 Megf8 Col5a1 Crtap Rpl7a Rpl41 Myl6 Inf2
Trim28 Obsl1 Anxa2 Csrp1 Galnt2 Mtcl2 Vim Itgb5 Wdr6 Rpl18a Ccnf Tspan9 Eef2 Rps9 Nr2f6 Rps19 Nisch Chst12 Nacc1 Aldoa Flnb

Gene list: Tunicamycin CAST-EiJ mice - primary Mouse Embryonic Fibroblasts GSE63756
Study: GSE63756
